Organism: Homo sapiens
Source: Enrichr library LINCS L1000 Chem Pert
Set type: genes differentially expressed after treatment with a drug or compound
Resource: https://clue.io/

Up-regulated or higher (12):
- ADAMDEC1 (ADAM like decysin 1)
- AKR1C3 (aldo-keto reductase family 1 member C3)
- ANK3 (ankyrin 3)
- ANO10 (anoctamin 10)
- APOBEC3B (apolipoprotein B mRNA editing enzyme catalytic subunit 3B)
- CLDN3 (claudin 3)
- HLA-DQA1 (major histocompatibility complex, class II, DQ alpha 1)
- NRCAM (neuronal cell adhesion molecule)
- PIK3R1 (phosphoinositide-3-kinase regulatory subunit 1)
- PON2 (paraoxonase 2)
- TPD52L1 (TPD52 like 1)
- TSC22D3 (TSC22 domain family member 3)

Down-regulated or lower (18):
TUBA1A, DHCR7, ACAT2, ALDH1A3, LDLR, CXCL8, AGTR1, FADS1, NFIB, TACSTD2, DUSP5, TTN, TM4SF1, DUSP4, KCTD12, TFF1, KRT15, SRGN

Gene set: LJP006 BT20 3H-lapatinib-3.33
